Gene set: CPC018 A375 6H-apigenin triacetate-10.0
Species: Homo sapiens
Database: Enrichr library LINCS L1000 Chem Pert
Set type: genes differentially expressed after treatment with a drug or compound
Resource: https://clue.io/

Up-regulated or higher (6):
FASTKD5, DYRK1B, SOS2, ETF1, NPRL3, EDEM1

Down-regulated or lower (16):
FBXO21, CAPN10, DR1, LONP2, APOE, ZNF821, L1CAM, CACNG4, NOP14-AS1, BMP15, CDKN2D, CACNA1I, AMDHD2, APPBP2, CALU, AKT1
